GPR139 knockdown 96h A549
Homo sapiens, Enrichr library L1000 Kinase and GPCR Perturbations

Set type: genes differentially expressed after knockdown, knockout, mutation or overexpression of the named gene
Resource: https://clue.io/

Up-regulated or higher (300):
ZNF614, CALCR, ATP10A, OR3A2, TBR1, MAP3K11, FEZF2, GAS8-AS1, OVOL2, TP53BP2, H4C13, KCNA2, PLAC4, KCNK10, CADPS, ETFDH, ESS2, ZNF556, FABP2, EXT1, ZNF407, VGLL1, TFEC, EEA1, NPHP1,
H2BC17, VAV2, MIEF1, KRTAP5-9, ANO2, PLCB3, CNTLN, KCNV1, KDM5B, DHODH, SLC38A7, RLN2, CAPN2, TRPM1, CTAGE11P, PSORS1C1, JUNB, RPS6, TBC1D2B, PRKCG, ZBTB1, DHCR7, TRIP11, ELANE, MED31,
SYTL2, H4C8, GFOD2, ANGPT2, MST1, DUSP9, SAMD4B, CATR1, KDM4A, F11R, NSG1, NUS1P3, SSTR3, CD247, DRICH1, ENTREP2, IL3, NR2E3, TMSB4Y, GPLD1, FLJ11710, AP4E1, CCDC57, EPX, LOC729164,
TLE6, SLC22A7, ADARB1, PLA2G3, PRKCQ, ZNF668, KRT83, CDIP1, MMP27, PECAM1, DDX28, NHEJ1, TTYH1, PPIAL4A, TRAP1, PAFAH2, KRTAP9-9, ZNF711, AGA, LPCAT3, GRM5, SLC7A4, ST8SIA3, NIPAL3, CCDC88A,
PWP2, H2BC21, FERRY3, SLC7A9, TGIF2, TRMU, EML2, TONSL, LOC100129361, PCGF3, ZSCAN5A, KIAA0408, DNAH17, ZNF33B, DDR1-DT, ABHD17B, LTB4R2, MBL1P, CACNB1, CHRNA4, GPRASP3, SLC38A3, GCKR, ZNF613, CRYGA,
BIN2, HRH2, NPLOC4, LOC100131532, FBXO22, PCDHGA1, SLC6A7, MC2R, CLSTN3, RHEB, NFYA, VPS4B, SSH3, IFNA6, KCNJ5, SRD5A3, TXNRD2, H4C2, PDE1B, FZD4, ARSD, PDZD7, CABP2, DLAT, ZXDB,
RPE65, SVIL, ZNF224, LIN37, ZNF79, SPIN2A, ZBTB22, LOC100130741, TLL1, POU3F1, EDC3, PAPOLG, QPCTL, LARGE1, GFI1B, H2BC13, SSTR2, RFPL1S, ITPKA, DRP2, SPRYD7, CUL5, TMEM238L, DNAJC28, INSIG1,
JMJD4, RGN, SLC19A4P, XCL1, TSHZ2, PRDM14, BORCS6, SYNGR3, LCN1, FBXW10B, RNF185, PACS1, S100A1, IL2, MYCNOS, H2AC4, NKAPD1, LLPH, POM121L2, RNASEH2B, FNDC8, HOXD12, BEST2, PKD2L2, LATS1,
TYMP, BFAR, GP6, LEP, VRTN, ALX3, GABARAPL3, PDE1C, MAP7D3, LOXL3, REM1, OXCT2, CRYZL1, VAC14, GNAT1, CCL1, DGKZ, PLAC1, DOP1A, DENND3, GPR75, ZFP36, PPP2R2B, GAB1, TUB,
SPSB3, DDX19A, FSHR, OR1A1, PROP1, EPS8L1, CRTAC1, NEUROD4, ANKRD26, TRIM27, PLXNB3, KDM6B, FLJ20712, LOC100294145, HES2, FASTKD2, CNGB1, AKAP5, POLG, OCEL1, DNAJC15, JPH2, SNAPC4, MLLT3, PVT1,
RPL8, TMPRSS5, ARHGAP11A, CHML, CIDEA, KCNS1, PCDHB6, ZFAND5, KANK1, PCDHA9, H2AC15, MAPK14, PDGFD, WBP4, TAF1, SIGLEC8, SLC1A7, THAP3, ITGAM, KLF8, MTRF1, KLRG1, KRT8, TRIM14, AIPL1,
ARMCX4, CACNA1E, HTR2A, CCNP, TBX5, GPR21, U2AF1, WIF1, FLJ13224, ZNF442, CAMKV, CCR3, DIS3, ZMYM1, ZXDC, CSF1, PRKCE, DOC2B, HSD17B11, PKNOX1, SAA3P, DGCR5, OR1F2P, RBM7, SIRT4

Down-regulated or lower (300):
ABCE1, ADAM19, ADAM20, ADGRE3, ADRB3, AGFG2, AKAP6, AMH, ANKRD10, ANP32A, AP2A2, APBB1, APH1A, APLP1, APOBEC2, ARFGAP2, ARHGAP19, ARHGEF11, ARHGEF16, ATG101, ATP6V0A4, AURKA, B3GAT3, BAP1, BIN3,
BLMH, BLOC1S1, BRINP3, BUD31, C22orf46P, CADM4, CALCOCO2, CAMK2B, CASP5, CCL11, CCNB1, CCT3, CD151, CD22, CDC14B, CDC20, CDC42EP2, CENPN, CEP76, CFAP69, CFAP74, CLCC1, CLDN11, CLDN9, CNN2,
COPS3, COPZ1, CORO2B, CORO7, CRTC1, CRY2, CSNK1G2, CXCL3, CXCR5, CYFIP2, DAP3, DCAF11, DGKQ, DHX34, DLGAP5, DMWD, DPYSL4, DTNB, DTX2, EBI3, ECE1, EDNRB, EFHD2, EHD1, ELAVL1,
EMC1, EML3, ERAL1, EXOSC9, FAM163A, FAM66D, FANCI, FBXO11, FEM1C, FLOT2, FNBP1L, FPR2, FUBP3, FUS, GATA2, GDF15, GEMIN6, GEMIN7, GGA2, GJC2, GNL3, GPATCH3, GPR25, GTSE1, H2AC14,
HAS2, HGH1, HHLA2, HIF1AN, HIPK3, HMMR, HNRNPL, HNRNPUL2, HOXC8, HRAS, HS3ST1, HSPA8, HYDIN, IHH, INSL6, INSRR, IRGC, IZUMO4, KAT5, KCMF1, KDM3B, KIF14, KIF22, LDLRAP1, LETM1,
LMF2, LOC100288594, LOC400084, LSM3, MAGOH, MALT1, MAN1C1, MAP3K10, MAP3K4, MCM5, MED16, METAP1, METTL1, MEX3D, MIA3, MICU2, MIF, MIS18A, MKRN3, MLEC, MORC4, MPHOSPH9, MRM2, MRPS34, MSH6,
MTHFR, MUC2, MVB12B, MYO19, NAGLU, NAIP, NCAPG2, NCAPH2, NCOA1, NCOA3, NDUFV2, NELFA, NFE2L1, NISCH, NKX2-2, NOC3L, NOS1AP, NPTXR, NR4A1, NRF1, NSD1, NUP155, NUP50, ODF1, OGFOD2,
ORAI2, OXR1, P2RY10, PAN2, PAPOLA, PARP6, PDS5B, PEX19, PHF7, PHLDB1, PIGQ, PIWIL2, PKD2L1, PLEKHM1, PLOD1, PLPPR3, POFUT2, POLA2, POLR2L, POLR3D, POLR3F, POP7, POU3F4, PPIL2, PPP1R2,
PPRC1, PRCP, PRDM16, PREB, PRKAA1, PRKCSH, PRMT1, PSD4, PSMA3, PSMD12, PTPRG, PTTG3P, PUF60, QRICH1, RAB11FIP5, RAB22A, RARG, RBM14, RBM4B, REEP4, RERE, RFC2, RHBG, RNF123, RNF144A,
ROS1, RPA1, RPIA, RPL13A, RPL18, RPN1, RPS19, RRM1, RTEL1, RXYLT1, SACS, SAFB, SCYL3, SET, SETBP1, SF3A1, SGPL1, SIRAL2, SLBP, SLC15A3, SLC16A5, SLC37A4, SLC39A1, SLC52A1, SLK,
SMAD2, SMC2, SMR3A, SMYD5, SOX13, SOX30, SPAG5, SPDL1, SQSTM1, STIL, STK39, SUV39H1, SVEP1, TAF15, TAOK2, TCF3, TCP1, TERF1, THOP1, TIAL1, TM9SF3, TMEM127, TMEM8B, TNK2, TOLLIP,
TOM1, TOR1AIP1, TRAIP, TSPO2, TSSC4, TSSK1B, TUBA3C, UBE2M, UBE2O, UBE4A, UBOX5, USP33, USP7, UTP20, VWA7, WAPL, WDR1, WSB2, XIST, XPO4, ZBTB7C, ZNF217, ZNF506, ZNF532, ZNF783
